A 967079
Homo sapiens, Harmonizome dataset DeepCoverMOA Drug Mechanisms of Action

Link: https://pubchem.ncbi.nlm.nih.gov/compound/42641861
Set type: drug perturbation
Association: gene-small molecule associations by differential expression of gene following small molecule perturbation
Measurement: protein expression by mass spectrometry

High expression (100):
VGF, SH3YL1, WDFY3, OGG1, SBNO2, PRAME, PIAS3, ZNF483, PHF13, G2E3, TTLL4, ALK, AP1S2, AFG1L, SEMA3B, ZMYM5, EED, ING5, MAN2A2, GREB1, PIGX, MKS1, CMC4, COX10, PECR,
OGDHL, CD320, FAR1, CYP24A1, MT1F, TSTD2, HOXA7, PLEKHG6, RNF135, CAV2, STEAP2, SNTB1, NF1, ATXN7L2, SAYSD1, FZD1, XRCC2, IL13RA1, HYKK, CDK10, ZDHHC18, SLC27A3, JMJD8, TMPPE, SLC26A2,
SLC25A44, RBBP9, LRRC8B, IER2, TSPAN3, MT-ND5, CYTH1, ZNF776, TCTN2, CENPM, FCHO1, C12orf60, IER3IP1, RAB36, SLC1A3, CNTNAP3, DCAF4, ARL4A, BPTF, PLD1, PAQR7, MAP2K5, F10, OSCP1, RNF26,
ZGRF1, ANKRD12, ATE1, FGFR1, PLA2G6, EPHA5, PMS1, RWDD2A, EYS, ABRACL, EIF2B4, CERCAM, YBX3, DOHH, C6orf141, POLQ, INHBA, SETD9, ZC4H2, ACP6, VSNL1, COMMD5, ACTR3B, ADCY9, COQ7

Low expression (100):
- SBSN (suprabasin)
- PIP (prolactin induced protein)
- HELQ (helicase, POLQ like)
- ZNF436 (zinc finger protein 436)
- ATMIN (ATM interactor)
- MKRN3 (makorin ring finger protein 3)
- GPBP1L1 (GC-rich promoter binding protein 1 like 1)
- MEX3A (mex-3 RNA binding family member A)
- AGPAT4 (1-acylglycerol-3-phosphate O-acyltransferase 4)
- TLE5 (TLE family member 5, transcriptional modulator)
- DISP1 (dispatched RND transporter family member 1)
- TECPR1 (tectonin beta-propeller repeat containing 1)
- MCRIP2 (MAPK regulated corepressor interacting protein 2)
- FAM110C (family with sequence similarity 110 member C)
- FSTL1 (follistatin like 1)
- TCF19 (transcription factor 19)
- HSF2 (heat shock transcription factor 2)
- MT2A (metallothionein 2A)
- ZDHHC21 (zDHHC palmitoyltransferase 21)
- MYH15 (myosin heavy chain 15)
- TOR4A (torsin family 4 member A)
- TCEAL8 (transcription elongation factor A like 8)
- RFFL (ring finger and FYVE like domain containing E3 ubiquitin protein ligase)
- SIKE1 (suppressor of IKBKE 1)
- IRF9 (interferon regulatory factor 9)
- ADGRF1 (adhesion G protein-coupled receptor F1)
- HKDC1 (hexokinase domain containing 1)
- ZBTB17 (zinc finger and BTB domain containing 17)
- INVS (inversin)
- SHKBP1 (SH3KBP1 binding protein 1)
- GID8 (GID complex subunit 8 homolog)
- KDELR3 (KDEL endoplasmic reticulum protein retention receptor 3)
- MFAP3 (microfibril associated protein 3)
- CLASP1 (cytoplasmic linker associated protein 1)
- SERPINE1 (serpin family E member 1)
- CRELD2 (CRELD disulfide isomerase 2)
- ADCK5 (aarF domain containing kinase 5)
- ATP2A1 (ATPase sarcoplasmic/endoplasmic reticulum Ca2+ transporting 1)
- SEMA4G (semaphorin 4G)
- NAA20 (N-alpha-acetyltransferase 20, NatB catalytic subunit)
- MARK4 (microtubule affinity regulating kinase 4)
- IRF7 (interferon regulatory factor 7)
- EGR1 (early growth response 1)
- RETREG2 (reticulophagy regulator family member 2)
- UBE2G1 (ubiquitin conjugating enzyme E2 G1)
- UBTD1 (ubiquitin domain containing 1)
- ADCK1 (aarF domain containing kinase 1)
- DDAH2 (DDAH family member 2, ADMA-independent)
- TCTN3 (tectonic family member 3)
- SERPINI1 (serpin family I member 1)
- ABHD18 (abhydrolase domain containing 18)
- EIF3C (eukaryotic translation initiation factor 3 subunit C)
- E2F3 (E2F transcription factor 3)
- SLC11A2 (solute carrier family 11 member 2)
- DOCK11 (dedicator of cytokinesis 11)
- WARS2 (tryptophanyl tRNA synthetase 2, mitochondrial)
- NFE2L1 (NFE2 like bZIP transcription factor 1)
- POLR2M (RNA polymerase II subunit M)
- L1RE1
- HPCAL1 (hippocalcin like 1)
- CDK19 (cyclin dependent kinase 19)
- RNASEL (ribonuclease L)
- MT1X (metallothionein 1X)
- IFT43 (intraflagellar transport 43)
- ANGPTL4 (angiopoietin like 4)
- GAS6 (growth arrest specific 6)
- MBOAT2 (membrane bound glycerophospholipid O-acyltransferase 2)
- TMOD2 (tropomodulin 2)
- ZNF346 (zinc finger protein 346)
- RAMAC (RNA guanine-7 methyltransferase activating subunit)
- MYH1 (myosin heavy chain 1)
- ZNF777 (zinc finger protein 777)
- CCDC32 (coiled-coil domain containing 32)
- PLEKHG1 (pleckstrin homology and RhoGEF domain containing G1)
- LTN1 (listerin E3 ubiquitin protein ligase 1)
- HYPK (huntingtin interacting protein K)
- MORC4 (MORC family CW-type zinc finger 4)
- IGFBP5 (insulin like growth factor binding protein 5)
- PGPEP1 (pyroglutamyl-peptidase I)
- TET3 (tet methylcytosine dioxygenase 3)
- B4GALT2 (beta-1,4-galactosyltransferase 2)
- CASZ1 (castor zinc finger 1)
- ZNF670 (zinc finger protein 670)
- ANAPC16 (anaphase promoting complex subunit 16)
- RAB33B (RAB33B, member RAS oncogene family)
- YEATS4 (YEATS domain containing 4)
- PRKX (protein kinase cAMP-dependent X-linked catalytic subunit)
- PRKCH (protein kinase C eta)
- AZGP1 (alpha-2-glycoprotein 1, zinc-binding)
- PBX3 (PBX homeobox 3)
- PNKD (PNKD metallo-beta-lactamase domain containing)
- SMARCD3 (SWI/SNF related BAF chromatin remodeling complex subunit D3)
- ANKRD54 (ankyrin repeat domain 54)
- SPRED2 (sprouty related EVH1 domain containing 2)
- SH3BP5L (SH3 binding domain protein 5 like)
- BAIAP2 (BAR/IMD domain containing adaptor protein 2)
- TPM4 (tropomyosin 4)
- CDK3 (cyclin dependent kinase 3)
- TMSB10 (thymosin beta 10)
- NUCB2 (nucleobindin 2)
